Gene set: HYPOCHLOROUS ACID 24341 mouse GSE15457 sample 3384
Species: Mus musculus
Database: Enrichr library Drug Perturbations from GEO
Study: GSE15457
Set type: genes differentially expressed after treatment with a drug or compound
Resource: http://www.ncbi.nlm.nih.gov/geo/

Up-regulated or higher (287):
S100a8, Cmpk2, Acot10, Fbxo33, Rel, BB070754, Rassf6, Eaf1, Rab15, Ptgs2, Gadd45a, Tnip1, Esd, Tbc1d23, Clec4d, Ccl5, Osgin2, Sqstm1, Exoc3l4, 3930401B19Rik, 4933432I03Rik, Ptpre, Pik3cb, Osm, Phlda1,
Mlkl, A130064L14RIK, Slc31a2, Cpd, Serpinb2, Zwint, Myc, Ptpn22, Serpine1, E430024C06RIK, Hipk1, Mfsd6, Rsad2, Mmp9, Lratd2, Klhl12, Nckap1, Ptgr1, Fggy, Gpat3, Vamp7, Il1b, Esco1, Adgrl2, Dusp2,
Akr1b1, Nfkbid, Antxr2, Tlcd2, Psmd1, Casp1, Psmd5, Cd36, Blcap, Hif1a, Rmdn2, Mettl4, Pde8a, LOC100503923, Cds2, Flrt2, C78513, Lgals8, Coq10b, Tgoln1, Socs3, Il6, Gdpd1, Stx11, Mir155,
Trim30d, Ly96, H2bc13, Lcn2, Fcrl1, Cldn12, Ier3, Irgm1, Treml4, Prrg4, Isg15, Gsr, Atp2b1, Rnf128, Plaur, Pilra, Rsbn1, Glrx, Sgk1, Cbr3, Il36a, Atosb, Rgs16, Gsta2, Rapgef2,
Cth, Stap1, Calcrl, Ptgir, Cpeb4, Gm15471, Snhg3, Ggta1, Jag1, Ehd1, Mllt11, Ca13, Rassf8, Fabp5, Vmp1, Fosl1, Pdpn, Skil, D16Ertd780e, Pla2g5, Lancl3, Jade3, Cat, Plek, Gldc,
Hacd1, Blvrb, Prkg2, Slc23a2, LOC100504952, Arg2, Lix1, Ifrd1, 6720422M22Rik, Tgoln2, Slc17a6, Layn, Tmem171, Ptpn12, Ufd1, Ccr1, Ptger2, Por, Slc48a1, Nkiras1, Serpinb9b, Ppa1, Serinc1, Acsl4, Hspa4l,
Slc45a3, Srxn1, Tnfaip2, Stfa3, Cyb5a, Hsph1, Acod1, Klra2, Cd274, Clec4n, Hmox1, Acsbg1, Fabp4, Txnrd1, Prmt2, Tmem98, Gm20559, Havcr2, Zc3h12c, Bzw1, Btbd19, Gm2223, Selenos, Utp14b, Cyb5d1,
Sik2, Ifit3, Gtf2h1, Akr1b8, Hmga2, Lyzl4, Mx2, Tnf, Afp, Sgpl1, Procr, Sat1, Spink5, Slfn10, Degs1, Dnmt3l, Aff1, Anpep, Pik3c2a, A630072M18Rik, Eid3, IL1F9, Gm14057, Nqo1, Oasl1,
Tafa2, Gmfb, Ctnnal1, Yy2, Dusp5, Ampd3, Ifit2, Mir22hg, LOC545086, Pign, Gabarapl1, Ank, Ccl4, 9130221J17Rik, Gsta1, Tasp1, Smyd4, G6pdx, Slc11a1, Piwil2, Acot9, Dcstamp, Nabp1, Me1, Qpct,
Csf3, H2bc4, Odc1, Igf2bp2, Ccl3, 6820431F20Rik, Ctla2b, Mogat1, Hspa1b, Ubxn8, Slc40a1, Thbd, Prxl2a, Cxcl2, Gclm, Ifit1, Upp1, Ccl2, Serpinb9, Smim3, Kctd12, Mcoln2, G530011O06Rik, Nfkbiz, 1200015M12Rik,
Cd86, GM3601, Urah, Rnf183, Zc3h12a, Hao1, Lrrc8d, Mettl6, Fbxo15, Slc7a11, Chac1, Sec24d, Rnf14, Cxcl3, Tstd2, Il1rn, Itpripl2, Il7r, Ifi209, Tfrc, Zfp617, Psmd6, Slpi, Calcb, Ppic,
Pilrb1, Ankrd33b, Msn, Cdcp1, Usp18, Slc15a3, Serpinb6b, 2610005L07Rik, Cebpd, Hspa13, Tuba1a, Crtam

Down-regulated or lower (313):
1700025G04Rik, 2310076G05Rik, 6430706D22Rik, 9430015G10Rik, Aaas, AB124611, Abcd1, Adam6b, Adm, Adss1, AI413582, Aldh1l2, Aldoc, Alox5, Amdhd2, Amhr2, Angptl6, Ankle1, Ankrd37, Anln, Apobec1, Arhgap45, Arhgef39, Arrb1, Arrdc3,
Arsb, Ascc1, Asf1b, Rad54l, Aurkb, Bhlhe40, Birc5, Blnk, Bmyc, Btbd2, Bub1b, C130050O18Rik, Camk1, Ccdc85b, Ccna2, Ccnb1, Ccnb2, Ccnf, Ccng2, Cd109, Cd24a, Cd5, Cd74, Cd99, Cdc20,
Cdc25b, Cdc25c, Cdca5, Cdca7l, Cdca8, Cdk1, Cdk5rap3, Cdkn2d, Cdkn3, Cenpa, Cenpf, Cenpi, Cenpn, Cep55, Cerk, Cfh, Chtf18, Ckap2, Ckap2l, Ckb, Cks2, Cldn11, Cln6, Clybl, Col4a5,
Crip1, Ctdsp1, Cx3cr1, Cysltr1, Cytip, D17H6S56E-5, Daglb, Dbp, Dcxr, Ddb2, Dennd1a, Depdc1a, Depdc1b, Dglucy, Dhcr7, Dhx34, Dner, Dnmt1, Dram1, Dut, E2f8, Ech1, Echdc3, Ect2, Eefsec,
Egln1, Egr1, Egr3, Ehmt2, Eif1b, Elovl5, Enkd1, Eno2, Eno3, Ephx1, Erp29, Espl1, F630007L15Rik, Fam107b, Fam117a, Fam174a, Fam98c, Fbxo5, Fbxw4, Fcgr1, Fes, Fgd2, Fos, Foxm1, Frmd4b,
Fzr1, Galk1, Gamt, Gbp8, Gm2a, Gm8096, Gmnn, Gpr183, Gpsm2, Gtse1, Gys1, H1f0, H2ac23, H2az2, Hacd4, Haspin, Haus4, Haus5, Hdac5, Hdac9, Hebp1, Hmg20b, Hmgb2, Hmgb3, Hmmr,
Hpcal1, Ifi27l2a, Ift140, Igf1, Igfbp4, Impa2, Inafm1, Itgb5, Bri3, Kank2, Kif11, Kif18b, Kif20a, Kif22, Kif23, Kif2c, Kif4, Klf10, Klf11, Klf2, Klf4, Klhl6, Klk1b5, Kmt5c, Knstrn,
L3hypdh, Lfng, Lgmn, Lig1, Lix1l, Lpin1, Lpl, Lrp1, Lrrc20, Lrrc75a, Lsp1, Lst1, Ltb, Ly86, Lyl1, Macrod1, Man1c1, Mapk3, Mef2c, Melk, Miip, Mki67, Mtch1, Mvd, Mybl2,
Myo1f, Naga, Naglu, Ncapg2, Ncaph, Ncaph2, Ndc80, Ndrg1, Ndufv3, Neil3, Neurl1b, Neurl2, Nid2, Nlrp10, Noxred1, Nr4a1, Nrm, Nrros, Nt5dc2, Nudt14, Nuf2, Ogfrl1, Id3, P3h3, Pabir2,
Paox, Parpbp, Pbk, Pck2, Pdxp, Pfkm, Pgp, Pimreg, Pld4, Plk1, Pltp, Pold1, Pole, Polr3gl, Ppfia4, Ppm1j, Prc1, Prex1, Prkch, Prr11, Psmb9, Psrc1, Ptp4a3, Ptpn6, Pttg1,
Pwwp3a, Pycr1, Racgap1, Rad51ap1, Rasa3, Rasgef1b, Rbck1, Rdm1, Reep4, Reep6, Rgl1, Rgl2, Rgs11, Rassf4, Rnase4, Rnf26, Rras, Scaf1, Scarb2, Selenbp1, Selenow, Selplg, Sema4g, Serpinb8, Sgo1,
Sgo2a, Shcbp1, Sipa1, Slc25a23, Slc50a1, Smagp, Smpdl3a, Spag5, Ssbp4, St14, St8sia4, Stx16, Supt3, Tdp1, Tfeb, Tifa, Tifab, Tk1, Tle5, Tmem106c, Tmem176b, Top2a, Trp53i11, Tspan13, Ttk,
Ube2c, Ube2t, Unc119, Vac14, Vars1, Vegfb, Vsir, Wbp1, Zdhhc14, Zfand1, Zfp385a, Zfpm1, Zmat3
